Organism: Mus musculus
Source: Enrichr library SysMyo Muscle Gene Sets
Set type: genes differentially expressed in disease samples or models against controls
Resource: http://sys-myo.rhcloud.com/

Down-regulated or lower (64):
Abcd3, Abhd1, Acaa2, Acadm, Acads, Acadvl, Acot2, Acsl1, Aldh9a1, Apbb1, Bri3bp, Chkb, Comt, Coq3, Cpt2, Creg1, Cst3, Decr1, Dgat2, Dhrs4, Ech1, Eci1, Eci2, Egln3, Ephx2,
Etfdh, Fah, Fbp2, Fhl1, Fkbp10, Gna12, Hadh, Hadha, Hsdl2, Hspb6, Iba57, Igfbp6, Igsf23, Kcne1, Lpcat3, Mettl28, Mlycd, Mt2, Mybphl, Myl7, Nceh1, P3h4, Paqr9, Pex11a, Plbd1,
Plin5, Ppara, Ptp4a1, Retsat, Saraf, Serpine1, Slc22a5, Slc25a20, Slc25a22, Sln, Tacc2, Tagln, Me1, Tesc

Gene list: MGS728 Murine age11wk heart female PPARalpha KO v WT GSE14395
Study: GSE14395
